Organism: Homo sapiens
Source: Harmonizome dataset CMAP Signatures of Differentially Expressed Genes for Small Molecules
Set type: small molecule perturbation
Association: gene-small molecule associations by differential expression of gene following small molecule perturbation
Measurement: gene expression by microarray

Increased expression (100):
ABCG1 ACAN ADGRG1 ADIPOQ AFF4 AHNAK AKT3 ALOX5AP ANGPTL4 ARL2BP ARTN ATAD5 ATP8A2 ATP9B BAIAP3 BCL2 BRF1 CD34 CD68 CDC25C CDKN1C CLCN7 CNN1 CNPY4 CORO1A
CPAP CPT1A CPZ CRMP1 CYP1B1 CYP2A6 DLC1 DMBT1 DPY19L1P1 EED FAM50B FGF18 FGFR1 GABBR1 GABRA2 GGA1 GNPTAB GPR25 GRIK5 GRIN1 GSK3A HEMK1 HOXA11 HTR1F IDI2-AS1
IMPG2 KIAA0930 KRT34 LIME1 MAGIX MLLT3 MTMR8 NDUFA5 NF1 NFIB NPIPB3 NR6A1 OSGIN2 PAFAH2 PASK PCK1 PCOTH PF4 PIGQ POU5F1B PPP5C PRDX2 PRKAR2B PRKCE PTGDS
PYY RERE RETN RGS5 RNF39 RPRM SARM1 SMAD7 SMC1A SNX13 ST3GAL4 ST3GAL5 TAB1 TBC1D8 TJP3 TLN2 TMOD3 TNFAIP6 TRPC4 UPK3B ZFP36L1 ZNF37BP ZNF749 ZSCAN18 ZSCAN32

Decreased expression (98):
AGPAT4 ALDH2 ALPK1 AMT APOLD1 ASPSCR1 BICRA BMERB1 BTC C8ORF60 CA11 CABYR CAPN5 CARD8 CDKN2D CLDN11 CLUHP3 CPEB1 CRY2 CRYBA2 CYP17A1 CYP26B1 CYP2B7P CYP2R1 CYP39A1
DDN DNAAF11 DPF3 EAF2 ECM1 EFNA3 EHMT1 ERN2 FGL1 GAL3ST4 GPR3 GTF2H2B GTPBP6 H2AC25 HOXA4 HOXA7 HOXC8 IFI6 IFNA14 IFT54 IL17RB KCTD13 KCTD17 KIAA0232 KRT31
KRT75 LOC257152 MAP6D1 MRAS MTRF1 MYO1D NAG18 NDE1 NDP NFKBIL1 ODF2 PALMD PCSK7 PITPNM1 PLAAT4 PLCG2 PLEKHF1 PPP1R3C PRAMEF11 RAB3IL1 RANBP17 RBM42 RGP1 RNF122 RNF2
RUNX1-IT1 SCUBE3 SERTAD3 SGTA SH3BGR SIRT6 STEAP4 SULT1A2 SULT4A1 SUZ12P1 TIMM50 TNS2 TRIM45 TRMT2A TRPM4 ZFHX2 ZFHX3 ZNF137P ZNF230 ZNF276 ZNF331 ZNF671 ZNF768

Gene set: tetrahydroalstonine-5728
